Organism: Homo sapiens
Source: Harmonizome dataset LINCS L1000 CMAP CRISPR Knockout Consensus Signatures
Set type: gene perturbation
Association: gene-gene associations by differential expression of gene A following perturbation of gene B
Measurement: gene expression by L1000 assay

Increased expression (250):
EGR1, ABLIM1, DACH1, GOLT1B, HSPA1A, ALDH3A2, CXCL13, SPRED2, XIC, ASNS, AQP3, ARHGEF3, CCN2, TNFRSF21, FOSB, SORBS2, AUTS2, ARG2, MNAT1, RGCC, SLC27A2, BIK, AEBP1, MXRA7, TM4SF1,
TCF4, POLE2, CTSB, TRIB3, CEACAM1, EGR3, DUSP2, RHOB, CRABP2, ETS1, NES, EIF2AK3, MARCHF6, LANCL2, ALDH1A1, SIRT3, PPP1R15A, ZBED2, SPRY1, ESRP1, MAP7, LYRM4, DUSP5, KRAS, STK26,
RRBP1, NUCB2, SLC38A1, TBC1D31, CHKB, YME1L1, TUBB2A, LRP4, TACC2, PIN1, GATA3, PUF60, ATF3, GAB2, BTG2, CEBPG, STAP2, SLC27A3, EGFR, SERPINI1, SNHG14, TMEM185B, NCOR1, FABP5, GBP2,
MYB, IRF6, KRT5, PGC, RGS1, MRPS30, S100A14, GADD45A, CRYAB, NBEA, ALOX5AP, HEATR1, C1QA, S100A2, SYBU, NOP56, CD9, MEF2A, CA11, ZIC1, H1-2, ADAM10, CXCL10, LCK, BAG3,
CALB1, SLC7A1, VWF, TARS1, GZMB, PDIA3, HSPG2, OSBPL10, KDM3A, POLR1D, SYNE1, AZGP1, GOLIM4, SULF1, PLA2G4A, KLF9, TRIB2, GPI, KLHL24, ST18, ELMO1, KDM5A, DSP, TIMM13, KLF4,
CA12, TLK2, GASK1B, KCNK3, EGR2, CXCL9, EREG, EMP1, FOSL2, MAF, PLXDC1, MAFF, DCK, NID2, CXCL11, CHN2, ISG20, MLLT3, TENM1, GRIA2, LRRC8B, CXCL1, P4HA2, PLXNA2, FGFR4,
ALDH1A3, TP53BP1, DMAC2, TMEM131L, GPNMB, SH3TC1, VGLL4, CSRP3, IL1B, MZB1, CAVIN2, KDELR3, HIRA, LRRC59, METTL1, AKAP9, COCH, MFSD6, PDE8B, JAG2, FKBP11, NTAQ1, LAPTM5, PTPRN2, FOXO1,
TCTA, MICAL3, MPPED2, CCND2, ICA1, VOPP1, PMM2, ZMYM2, NCBP2, CD34, CCDC6, TYMS, CHMP4A, SEL1L3, MEF2C, TMED10, RSAD2, CHD7, DDX42, ATF4, TIMP2, CLIP3, EFNB2, PDIA6, KHDRBS3,
PADI3, LAMP3, DOCK9, MCM6, SLC1A3, NR4A1, SLC2A3, NEDD9, PCNA, PTPRE, NIPBL, KLF6, SMCO4, SCN3A, BEX1, GPR88, PLCE1, SOSTDC1, ODC1, PPFIBP1, PTPRA, HIPK3, FIS1, MTCL1, H2BC12,
AKAP1, AGT, ZNF544, HMOX1, KRT18, C1QB, CCDC186, KRT81, MBNL2, GBP1, ARPP21, DERL1, FGFR1, PEG10, ADIRF, BACH2, LAMA3, TNFSF10, ACP5, RAB11FIP2, YARS1, MRPS7, TNF, EXT1, CDS1

Decreased expression (250):
LGALS1, KYNU, SLC39A8, CIAPIN1, EEF1A2, TFPI, TEX10, MGLL, CYBA, DMXL2, ACAT2, DMD, ZNF185, WFDC2, BIRC3, HSDL2, ANXA6, ANXA4, DEFB1, KMO, NOTCH2NLA, CHN1, EMP3, ARHGEF40, DPYD,
CFD, VNN1, CAV1, SRGN, YTHDF1, RPS4Y1, GSTM3, DSE, UBR7, CD302, MMP7, SPINK1, CSNK1E, ASRGL1, SORL1, OLFM1, GREM1, PBLD, HLA-DOB, BAD, IL13RA1, NHS, CP, SLC31A2, IGFBP1,
PPP1R3C, PRKACB, C4BPA, STEAP1, SALL1, NCF2, COL6A2, NUSAP1, GOLM1, SH3BGRL, CX3CR1, PDZK1IP1, KLF10, FRZB, RNH1, SCGB2A1, BAMBI, GOLGA8H, HTATIP2, HAL, ABCA8, GNAQ, ADAM8, G0S2, NR2F2,
HINT1, SLC38A4, TCN1, JCHAIN, QKI, TOMM34, C7, BNIP3L, TMX4, CD86, COL6A1, RPL39L, CAMK2N1, MPC1, RNASET2, PTPRK, MOXD1, TIMP1, SH2B3, IRAK3, FADS1, CASP8, PDE8A, MME, MYBL1,
GAS6, CLTB, FBP1, PLCB3, TFPI2, SERPINE2, FNBP1, NUP43, CASP1, ISCA1, ZDHHC7, C1orf54, SUB1, LY75, SNHG32, KLHL9, SLC3A1, PPP1R1A, CDO1, TM4SF4, TXN, SRPX, DPP8, SLC75A1, CD40,
PRAME, PRPF4, KCTD12, CPS1, RUNX3, OSMR, LY86, ZNF217, ATP6V1A, MOAP1, MT1HL1, ARNT2, IGFBP4, FAM13B, MMD, TNFAIP2, CBFB, GBE1, RBM47, CDCA4, HABP2, TMEM255A, CLEC4A, C9, FAM120A,
COL9A2, HSD17B2, SKP1, PFKL, CFH, DYNLT1, PCMT1, FSTL1, ABCC4, PURA, FXYD2, CAV2, SLC6A8, ATG3, OSBPL11, ATP5IF1, TMT1A, CLDN10, FKTN, ARL2BP, ELK3, SLC6A14, HOXB6, CRISPLD2, PSME3IP1,
LPCAT1, SNX3, TXNIP, GRAMD1C, RMI1, GTF2H2B, PTCH1, NANS, TSPAN8, CNTN1, CRP, MSX1, DHDDS, CEP43, CST3, PCNP, FDX1, EHBP1L1, PLK1, COL3A1, EIF5A, LGALS3, FERMT2, COL21A1, SDC4,
COL6A3, FCN1, CYBB, LTA4H, POSTN, SERPINA1, CSTB, RLIG1, PIEZO1, TMPRSS4, LPAR1, POPDC3, HACD3, ICMT, PAFAH1B1, BCAR3, NELL1, BCL2A1, MYO1C, VNN2, PRC1, NME4, LCN2, ADH1B, UBE2E3,
MBOAT7, GOLGA8A, ATP5MG, P2RY13, DMBT1, CBR3, CD36, ADAM28, DSG1, TMC5, ITPRID2, POLE3, CCK, FZD2, VPS35, SUMO3, CDA, FGR, CDCP1, EPB41L4B, FBXW2, RRAS2, OSBPL3, BEX3, LITAF

Set: CKS2
CDC28 protein kinase regulatory subunit 2. CKS2 protein binds to the catalytic subunit of the cyclin dependent kinases and is essential for their biological function. The CKS2 mRNA is found to be expressed in different patterns through the cell cycle in HeLa cells, which reflects specialized role for the encoded protein. [provided by RefSeq, Jul 2008] (NCBI Entrez Gene Database, 1164)
Link: https://ncbi.nlm.nih.gov/gene/1164
